Organism: Homo sapiens
Source: Enrichr library LINCS L1000 Chem Pert
Set type: genes differentially expressed after treatment with a drug or compound
Resource: https://clue.io/

Up-regulated or higher (73):
- ABHD4 (abhydrolase domain containing 4, N-acyl phospholipase B)
- ACTG2 (actin gamma 2, smooth muscle)
- AKR1B10 (aldo-keto reductase family 1 member B10)
- ALDH3A1 (aldehyde dehydrogenase 3 family member A1)
- ALOX5AP (arachidonate 5-lipoxygenase activating protein)
- AQP3 (aquaporin 3 (Gill blood group))
- ASNS (asparagine synthetase (glutamine-hydrolyzing))
- BAMBI (BMP and activin membrane bound inhibitor)
- BASP1 (brain abundant membrane attached signal protein 1)
- BLNK (B cell linker)
- C3 (complement C3)
- CDKN1A (cyclin dependent kinase inhibitor 1A)
- CEBPA (CCAAT enhancer binding protein alpha)
- CES1 (carboxylesterase 1)
- COL3A1 (collagen type III alpha 1 chain)
- CREG1 (cellular repressor of E1A stimulated genes 1)
- CSRP2 (cysteine and glycine rich protein 2)
- CSTA (cystatin A)
- DEPP1 (DEPP autophagy regulator 1)
- DES (desmin)
- ELF3 (E74 like ETS transcription factor 3)
- FCGBP (Fc gamma binding protein)
- GAS1 (growth arrest specific 1)
- GBP1 (guanylate binding protein 1)
- GCLM (glutamate-cysteine ligase modifier subunit)
- HLA-DPA1 (major histocompatibility complex, class II, DP alpha 1)
- HLA-DRA (major histocompatibility complex, class II, DR alpha)
- HMOX1 (heme oxygenase 1)
- HSPA2 (heat shock protein family A (Hsp70) member 2)
- HSPB8 (heat shock protein family B (small) member 8)
- IFI27 (interferon alpha inducible protein 27)
- IFI44L (interferon induced protein 44 like)
- KDM3A (lysine demethylase 3A)
- KLHDC2 (kelch domain containing 2)
- KRT15 (keratin 15)
- KRT4 (keratin 4)
- LCN2 (lipocalin 2)
- LMO2 (LIM domain only 2)
- MB (myoglobin)
- MEF2C (myocyte enhancer factor 2C)
- MFAP2 (microfibril associated protein 2)
- MUC1 (mucin 1, cell surface associated)
- MX1 (MX dynamin like GTPase 1)
- NCAM1 (neural cell adhesion molecule 1)
- NDRG2 (NDRG family member 2)
- NRCAM (neuronal cell adhesion molecule)
- NREP (neuronal regeneration related protein)
- PALLD (palladin, cytoskeletal associated protein)
- PCLAF (PCNA clamp associated factor)
- PDLIM3 (PDZ and LIM domain 3)
- PEX11A (peroxisomal biogenesis factor 11 alpha)
- PLA2G2A (phospholipase A2 group IIA)
- PSMB9 (proteasome 20S subunit beta 9)
- PTN (pleiotrophin)
- PTPN6 (protein tyrosine phosphatase non-receptor type 6)
- RAB31 (RAB31, member RAS oncogene family)
- RAP1GAP (RAP1 GTPase activating protein)
- RARRES1 (retinoic acid receptor responder 1)
- REEP1 (receptor accessory protein 1)
- RGS5 (regulator of G protein signaling 5)
- S100A8 (S100 calcium binding protein A8)
- SEL1L3 (SEL1L family member 3)
- SELENBP1 (selenium binding protein 1)
- SELENOP (selenoprotein P)
- SFN (stratifin)
- SIK1 (salt inducible kinase 1)
- SMCO4 (single-pass membrane protein with coiled-coil domains 4)
- SPON2 (spondin 2)
- SYBU (syntabulin)
- SYNM (synemin)
- TMT1A (thiol methyltransferase 1A)
- TPD52L1 (TPD52 like 1)
- TSC22D3 (TSC22 domain family member 3)

Down-regulated or lower (55):
NOP16 DCLK1 TUBB6 FN1 CSGALNACT1 CCND1 TNFRSF11B TMX4 FSCN1 SOX9 ENPP2 IL7R ANPEP ASCL1 EIF5A EGR1 TARP IER3 NT5E NLRP2 ZC3H15 ENO1 ALDH1A3 PTX3 LPL
CTNNAL1 TM4SF1 CIAPIN1 CEP170 EREG BNIP3 PHLDA2 ITGB5 TGFA SERPINA1 SMYD2 PFKP SERPINE2 FGF13 AK4 TIMP1 SFRP1 CLDN10 BICC1 RRP15 MMP12 IARS2 SPP1 NFIB DCBLD2
QKI DUSP4 FOSL1 AURKA PHLDA1

Set: LJP006 BT20 24H-AS-605240-10
